Set: AC-56-ZV05_0.1uM
Species: Homo sapiens
Database: Harmonizome dataset NIBR DRUG-seq U2OS MoA Box Gene Expression Profiles
Description: Dose=0.1uM, BAY-61-3606 free base, Syk Kinase Inhibitors targeting SYK (Novartis, 10200390)
Link: https://pubchem.ncbi.nlm.nih.gov/compound/10200390
Set type: drug perturbation
Association: gene-drug perturbation associations by differential expression of gene following drug perturbation
Measurement: gene expression by RNA-seq

Increased expression (8):
- FKBP1A (FKBP prolyl isomerase 1A)
- RPL18A (ribosomal protein L18a)
- C19orf33 (chromosome 19 open reading frame 33)
- RPS14 (ribosomal protein S14)
- COX8A (cytochrome c oxidase subunit 8A)
- MZT2B (mitotic spindle organizing protein 2B)
- ATOX1 (antioxidant 1 copper chaperone)
- RPS19 (ribosomal protein S19)
